# CCDC115

Organism: Homo sapiens
Source: CM4AI KOLF21J CRISPRi Gene Perturbation Atlas, Harmonizome

Up-regulated genes (209):
ABCA8, ABCG5, ADRM1, AGR2, AKNAD1, ANGPTL5, ANKRD2, ANXA13, ANXA7, ANXA8, APBB1IP, ARHGDIB, ASIC3, ATP13A5, ATRIP, AXDND1, BHLHA9, BLNK, BSPH1, BSX, C13orf46, C18orf63, C6, CACNG5, CAPS,
CATSPERT, CCDC83, CD22, CD33, CD8B, CDH17, CFAP126, CFAP157, CFAP184, CFAP45, CFAP95, CHD1, CIAO2B, CLEC2A, CMTM5, COXFA4L2, CPA2, CPT1A, CRYAA, CSAG2, CSDC2, CSF1R, CSH1, CXCR2, DDN,
DDO, DMRTB1, DNAAF1, DYNAP, DYRK3, DYTN, EIF3M, EMC3, EPHA10, ERICH6B, ERMN, ESYT2, ETV3L, EVPLL, EXOSC7, FAM187B, FAM25C, FAU, FCER2, FGF21, FGF8, FOXD1, GABRR3, GAD2, GARIN1A,
GARIN6, GATA6, GFI1, GFRA3, GLRA3, GLT6D1, GPALPP1, GPD1, GPR12, GPR149, GPR4, GRK2, H1-4, H2BC1, H2BW2, H3-3B, HAL, HBA2, HMGB3, HRCT1, IL16, IL21, IL4, INSL3, IZUMO2,
JOSD2, JPT1, KCNA1, KCNA2, KCNA6, KCNN4, KIAA1755, KIAA2012, KLHL33, KLK11, KLK5, KLRF1, KRT86, LOC124900192, LONRF1, LRRD1, LTB4R2, LY6H, MAPK4, MATCAP1, MEIG1, MIOX, MR1, MZB1, NBPF8,
NEU4, NLRP6, NOTUM, NPIPB9, NR1I3, OASL, ODF4, OR56A5, P2RY13, PADI1, PBOV1, PCDHA2, PCDHGB1, PCSK1, PDE12, PGM1, PHOX2A, PLB1, PNPLA1, POU5F1B, PPP1R16B, PPP1R3G, PRDX3, PRSS56, PTPRC,
RAB36, RBM42, RBMS3, RGS21, RIIAD1, RORC, RPAP2, RPL10, RSPH10B, RTL9, SCN1A, SCNN1G, SCRT1, SERPINB3, SERTM2, SKOR2, SLC16A6, SLC22A8, SLC35D3, SLC35G5, SPACA5, SPMIP3, STK31, TAS1R1, TAS2R13,
TBK1, TCP11, TDRD9, TIMCC, TKTL1, TMCC2, TMEM191B, TMEM212, TMEM275, TMIGD2, TNFRSF6B, TNFSF13, TNMD, TNNI3, TPH1, TPSD1, TSPAN8, TTC34, TUBA3D, TUBA3E, UBE2QL1, UBFD1, UBQLN3, UGT2A1, WDR87,
WIPI1, XKR7, ZAR1, ZG16, ZKSCAN3, ZNF273, ZNF534, ZNF556, ZNF98
